# SSR1

Organism: Homo sapiens
Source: CM4AI KOLF21J CRISPRi Gene Perturbation Atlas, Harmonizome

Up-regulated genes (253):
A2ML1, A3GALT2, ABCB11, ABHD3, ACADSB, ACP3, ADGRL3, ADORA2A, AHNAK2, AIRE, AKAP14, ALDOB, ALK, ANKH, ANTXR1, ARHGAP15, ARHGAP20, ARSI, ASCL2, ATP2B3, AVP, AXIN2, B3GAT2, BCAS1, BCL2L15,
BEST3, BHLHE40, BMP5, C11orf87, C13orf46, C15orf62, C17orf100, C1orf105, C20orf204, C3orf80, C6orf58, C7orf57, CA13, CACNA1D, CACNA1S, CCL27, CD34, CFAP126, CFAP43, CGB7, CHKA, CHRNB3, CLEC7A, CNOT1, COL28A1,
COLEC10, CPED1, CPHXL2, CPLANE2, CPN2, CPNE8, CRYBB3, CSAG3, CTSZ, CXCR4, DAPP1, DEFB134, DENND2D, DEPP1, DLEC1, DLL1, DNAAF8, DNAH2, EFCAB7, EGR3, ELOVL3, EMG1, ERVV-2, FAM216B, FAM86B2,
FBLN7, FBXO40, FCRL5, FGF16, FGFBP1, FLI1, FNDC1, FNDC11, FTL, GATA4, GOLGA6B, GOLGA6C, GP1BB, GPR21, GPRASP3, H3-4, H3C14, H4C1, HARS1, HAX1, HCST, HK3, HKDC1, HMX2, HNF4A,
HSD17B1, HSPA1L, HTR3E, ICAM5, IFT20, IL16, IL5RA, INSL3, KCNJ12, KCNN4, LBP, LBX2, LCN12, LCN9, LKAAEAR1, LOC114841035, LRRK2, LRRN4CL, LTB, LY6K, LYZ, MDM4, MLN, MMGT1, MMP3,
MPL, MRPL53, MS4A4A, MYADML2, MYCT1, NACA2, NADSYN1, NBPF15, NDUFA6, NIPAL4, NLRC3, NLRP3, NOPCHAP1, NOTO, NPSR1, NR2F1, NUBPL, NUDT18, NUTM1, OGFR, OLAH, OR2A5, OR2AG2, OR51I2, OR52N5,
OXSM, P2RX1, PABPC1L2B, PARP15, PCDHA3, PCDHB6, PCDHGB3, PDE4A, PGBD4, PGR, PLA2G10, PLA2G2A, PLAGL1, PLD6, PNOC, POMC, PPM1H, PPP1R14C, PPP1R3C, PRR16, PSMD11, PTGS1, PTPRZ1, RAB4B, RDH13,
REC114, RHOXF2, RLN1, ROBO4, RSPO3, RTN4, RUFY4, S100A14, S100A4, SAA2, SGPP2, SH2D7, SHOX2, SIM1, SLAMF8, SLC16A11, SLC30A2, SLC6A2, SLFNL1, SMIM13, SMIM17, SMIM24, SMIM38, SMIM40, SMPX,
SNAPC2, SOSTDC1, SPAG6, SPATA31F3, SPDYC, SPEGNB, SPEN, SPI1, SPP2, SPX, SQOR, STAB2, STC2, STMND1, SYNGR4, SYT5, TAF6, TAL2, TBX15, TCEANC2, TCHH, TENT5A, THSD1, TIE1, TIMELESS,
TM4SF20, TMC3, TMEM179, TMEM184A, TMEM45B, TMEM61, TMEM86B, TNFSF10, TP53INP2, TRAF1, TRAM1L1, TREH, TRPM4, TSHZ2, TSPAN19, UBE2QL1, UBFD1, VSX2, WDR73, WFDC1, WNT3A, ZBTB16, ZCCHC18, ZNF366, ZNF835,
ZNRF1, ZP1, ZSCAN22
